Perturbed factor: SOX2 (DataSet_01_349)
Species: Homo sapiens
Database: KnockTF
Method: differential expression after knockdown or knockout of a transcription factor or cofactor; direction is not given

Most changed genes, in the source's order (500):
MFAP4, TFF3, IGFBP7, SOX21, CHGB, COBL, PTGDS, SCG3, TTYH1, FABP7, MGP, DCN, MX1, COL1A2, FOXA2, SPON1, ECM2, ISG15, MYO5C, CABP7, GPM6B, DBNDD2, IFI6, GJB2, PPP1R14C,
OAF, CEBPD, SAT1, PDPN, SERPINE2, KCNF1, H1-0, SCGN, FJX1, PLAAT4, CAPS, HEY1, ADA, ANGPT2, IFITM1, IFITM2, LY6H, WDR86, HEPACAM, ACP6, CADPS2, ELMO1, IFITM3, TSPAN13, GMDS,
AIF1L, S100A10, SOX2, DNALI1, SERPINE1, CTSV, RAPGEF5, CDH15, RFTN2, MAMDC2, HLA-B, CLIC6, IRF9, PBX3, TPD52L1, CGNL1, NBL1, CKB, LYSMD2, IFIT1, CADM1, GLIPR1, ASS1, IGFBP3, AGT,
BST2, HELZ2, TMEFF2, PNPLA7, LOXL3, RGMA, IFI27, SLC12A2, HES6, LRIG1, NT5DC3, FABP5, SPARCL1, MAP1LC3C, SOX8, MYCN, IRF7, BCAT1, HSD17B11, PDLIM1, SFRP1, PXDN, LMCD1, CHST15, BAMBI,
LOC439949, CD9, PODXL, EZR, LIMCH1, EFNB3, SCG5, RPRML, CLDN3, MSX1, EFNB2, FAM43A, CXCR4, QDPR, TMEM123, MANSC1, RND2, ACBD7, NFKBIZ, SLC2A12, MAOB, GABBR2, ATP1B2, CCL2, ARL4A,
PLAUR, CD44, CSRP2, NRP1, DUSP23, CRIP1, TGFBI, HLA-H, TPBG, H1-2, TINF2, GLDC, TRIB1, ARNT2, FLJ40504, COL22A1, EPB41L5, MEG3, TUBB2B, EEF1A2, FZD3, S1PR3, PARP9, KBTBD11, RASD2,
ARL5A, NTSR1, ZDHHC9, MT1X, SPATS2L, HCP5, GRK5, CDKN1A, LOC401321, CHN1, SALL2, VSNL1, LFNG, PEG10, SOX9, TMEM91, FOXS1, PSAP, ATP1B1, PLTP, CST3, SH3PXD2A, BGN, STAT1, EPSTI1,
SLPI, NUAK1, MOK, PLAU, PIGT, ISG20, ASB9, CSPG4, ANGPT1, PRSS23, BCL6, ABR, PACSIN2, RND3, TM7SF2, MSRB1, APH1B, NHSL1-AS1, PRKD1, FRMD4A, CD163L1, NMI, RSPRY1, SMOX, FAM111A,
CHD7, RARRES2, FIBCD1, SCD5, ZSCAN18, CDH2, EXTL3, EGR1, FNDC5, BEX2, SAMD9, MAL, PDGFD, NDRG2, APOE, MED30, PLSCR1, IQCK, IGFBP5, AFF3, ID3, SLC39A12, DOCK11, SLC16A10, HLA-F,
TNFSF4, E2F2, CAV1, IFI44, SPOCK2, H2AC6, LIPA, H2BC12, PARP12, PDK3, IFI44L, KLHDC8A, NLGN4X, NES, CAVIN3, APCDD1, CCN2, DCLK1, XPR1, H3-3B, KLF9, NR4A2, TSHZ2, TAP1, TPP1,
XAF1, ACSBG1, H2BC11, FBLN1, ITGB5, PTPN12, KLHDC8B, TSPAN6, TCTN1, HOOK2, ODAD3, PYGB, RHBDD3, RHOBTB3, AGRN, TROAP, TRIM8, P2RX6, HLA-A, KIF5C, H1-10, SPP1, PAK1, LRATD2, SRPX2,
NSMF, GLCE, GPT2, SHISA5, TNC, HES4, CUEDC1, RGL1, GPR18, LRRC17, CDCA5, GFPT2, DAPL1, ODC1, SULF2, REC8, VPS37D, RAB17, CHRD, HS3ST1, ZFAND6, IMPA2, NIBAN1, NIPA1, RING1,
SRP14, TSHZ3, SOX13, RNF144A, RHOJ, MPP4, SH3BP4, GTF3C5, CCDC106, CREG1, MTSS1, ASRGL1, ASAP3, AGR3, PABIR2, SLC4A7, LAMA5, NIM1K, FLOT2, DIP2B, EXOSC10, VANGL2, DHRS3, DHRS2, CTXN1,
PSAT1, P4HTM, PUF60, CDKN2A, B9D2, HSPA6, RALGDS, STAT2, SLAIN1, TIMM17B, H2AJ, TWIST1, H2BC5, NRCAM, GNG7, OAS1, CCDC102A, ELF1, CAMK2N1, ETV6, KITLG, BCL2L13, DDIT4L, JAG1, H4C8,
CENPV, ADAMTS9, CYP27A1, NR1H3, SFTA1P, VLDLR, FAM53C, SORT1, HCG4, VAMP3, CD99L2, REEP6, RAB3IP, EFHD1, RXRA, NPS, SEMA6A, ZNF211, EXOSC8, XAGE1B, VASN, KCTD5, DNASE2, SYT11, B3GNT1,
PDGFRA, POMT2, FRZB, WFDC1, DDX24, FZD6, TEK, IFI27L1, EEPD1, RNF182, CHST2, PLAT, BLOC1S1, UNC119B, RNF112, ELMOD1, TMX1, ZHX2, UBE2C, TMEM205, ZYX, ECT2, UBA7, REXO2, ZFP36L1,
MCUB, CHTF18, IFT57, TOGARAM2, EFHC1, PLEKHB1, PSME1, CHRNA9, MAP6, DPYSL3, LRIG3, ALDH9A1, EFTUD2, TRPS1, IFI27L2, COG2, LPIN1, NXPH1, RNF31, CNOT2, SYTL4, SERPINF1, CRIP2, HSD17B8, PDE7B,
CEMIP2, TXNIP, TUBB2A, GPX8, VGLL4, BRINP2, DHCR7, DBNDD1, ODAD4, LRRC8A, SLC9D1, GPAT3, SHB, CDK6, ERRFI1, FOXO1, RHPN1, EMP1, TMPRSS2, NAGLU, SLC4A11, GALC, PPP2R2B, SCRIB, SIAH1,
STRN3, GET3, CCSER2, RHPN2, UBE2L6, S100A6, CDCA7, ZBTB33, BTG1, GYG1, KCNK12, PPP1R15A, RAB36, CHPT1, DNTTIP1, IK, NUDT1, TMOD1, PEPD, DOLPP1, FBRS, LYPD1, TGFBR2, GPNMB, B3GNT2,
LZTS1, MEX3B, LMAN2L, ATG16L1, TMEM170B, LOC729852, CHMP2A, SYS1, CHI3L1, ANKRA2, TMEM187, NAB2, RSAD2, PARP14, PLD1, FANCI, PRTFDC1, UBALD1, TUBA4A, PLS3, PLEKHA4, PHF19, PAPSS2, AXIN1, PLEKHH2
